CPC008 HT29 6H-ncgc00183589-01-10.0
Homo sapiens, Enrichr library LINCS L1000 Chem Pert

Set type: genes differentially expressed after treatment with a drug or compound
Resource: https://clue.io/

Up-regulated or higher (13):
ATN1, CAPNS1, CAPRIN1, CD84, COG7, DNAJC22, EEF1D, EID1, GPATCH8, HEMK1, HSPH1, IGHM, MELK

Down-regulated or lower (11):
- ALOX5AP (arachidonate 5-lipoxygenase activating protein)
- ATAD2 (ATPase family AAA domain containing 2)
- AURKA (aurora kinase A)
- BNIP3 (BCL2 interacting protein 3)
- CA5BP1 (carbonic anhydrase 5B pseudogene 1)
- CDKN2A (cyclin dependent kinase inhibitor 2A)
- CXCR5 (C-X-C motif chemokine receptor 5)
- IL22RA1 (interleukin 22 receptor subunit alpha 1)
- NOX1 (NADPH oxidase 1)
- ZSCAN18 (zinc finger and SCAN domain containing 18)
- ZSCAN2 (zinc finger and SCAN domain containing 2)
